# Belumosudil_MIA PaCa-2

Organism: Homo sapiens
Source: Harmonizome dataset Tahoe Therapeutics Tahoe 100M Perturbation Atlas
Set type: drug perturbation
Association: gene-drug perturbation associations by differential expression of gene following drug perturbation
Measurement: gene expression by RNA-seq

Belumosudil perturbation in MIA PaCa-2 cell line (Tahoe Therapeutics)

Increased expression (100):
HSP90AB1, HSP90AA1, DST, NPM1, HNRNPU, DNAJC5, HNRNPA2B1, ERRFI1, SET, AHNAK, RPS8, MYH9, MACF1, KTN1, EIF3A, ENO1, EEF1A1, NAP1L1, HSPD1, TM4SF1, EIF4G1, PTMA, CALM2, TPT1, PPIA,
PABPC1, FMNL2, TPM3, KCNMA1, SLK, YWHAG, HNRNPH1, UACA, HNRNPA1, CENPF, RPL17-C18orf32, APLP2, PRRC2C, PPP1R15A, EIF4H, RPL3, RPS3, CAMTA1, MATR3, NAMPT, SYNCRIP, CXCL8, DOCK11, RPL26, ANP32B,
EREG, ANXA1, RPL11, XPO1, CANX, RPS12, HDGF, ANKRD36, ANKRD11, RPL23, EIF3B, PRELID2, RPL37A, RPL14, CSNK1A1, ZNF292, TRIO, MYOF, TOP2A, TRA2B, HSP90B1, PLK2, YEATS2, RBM25, EEF2,
ITGB1, RPL7, RSL1D1, MKI67, NUCKS1, PNN, RAB27B, HSPA4, AGAP1, SUPT5H, DDIT4, TPR, RPL19, TNIP1, CKAP5, CAPRIN2, OGA, WDR43, RBM39, PLEC, BCLAF1, CCDC47, APOLD1, FUS, SREK1

Decreased expression (100):
GAPDH, LOC112694756, TMSB10, MT1X, EGR1, ACTG1, TP63, MT2A, SEMA3A, TXNRD1, SMURF2, TXNIP, RUNX1, RAB7A, HSPA5, POTEF, FBXO11, TNFRSF6B, VIM, FTL, GPRC5A, PHLDA1, LDHA, SPRY4, TFPI,
RPL35A, LMAN1, MT1E, NCEH1, HMGA1, CD44, GCLM, PHLDB2, NFAT5, TMEM41B, SRGAP1, VDAC1, IFITM1, WWTR1, SGK1, ENO2, WARS1, NF1, RIGI, BIRC6, RPLP1, PLSCR1, DARS1, ARF1, PSD3,
GCNT2, DLG1, S100A6, BSG, SPRED2, SP100, MORF4L2, IFIH1, TAPBP, DDX60L, ZMYND8, IFIT2, ZBTB38, SLC25A36, WDR45B, MAP1LC3B, HLA-B, SERPINB1, STAT1, SLC4A7, ARHGAP5, HPCAL1, ASAP1, LOC102724023, GNB1,
SEC24A, RPLP0, ERO1A, OSMR, BICD1, PTPN12, RPS6KA3, RGS4, JMJD1C, ADGRG6, BIRC3, SMURF1, SDCCAG8, NPC1, CAP1, TAOK1, ARPC2, OAS2, MBNL1, NPAS2, SCFD1, ARIH1, ITFG1, ARMC9, VMP1
